Organism: Homo sapiens
Source: Harmonizome dataset Tahoe Therapeutics Tahoe 100M Perturbation Atlas
Set type: drug perturbation
Association: gene-drug perturbation associations by differential expression of gene following drug perturbation
Measurement: gene expression by RNA-seq

Increased expression (100):
- HIF1A (hypoxia inducible factor 1 subunit alpha)
- SMOX (spermine oxidase)
- P4HA1 (prolyl 4-hydroxylase subunit alpha 1)
- MT2A (metallothionein 2A)
- SOD2 (superoxide dismutase 2)
- OGA (O-GlcNAcase)
- DOCK5 (dedicator of cytokinesis 5)
- FTH1 (ferritin heavy chain 1)
- CD109 (CD109 molecule)
- RBPJ (recombination signal binding protein for immunoglobulin kappa J region)
- ETNK1 (ethanolamine kinase 1)
- NRIP1 (nuclear receptor interacting protein 1)
- GOLGA4 (golgin A4)
- OSMR (oncostatin M receptor)
- CAB39 (calcium binding protein 39)
- ARRDC3 (arrestin domain containing 3)
- TENT2 (terminal nucleotidyltransferase 2)
- UBR5 (ubiquitin protein ligase E3 component n-recognin 5)
- NAMPT (nicotinamide phosphoribosyltransferase)
- PRRC2C (proline rich coiled-coil 2C)
- PELO (pelota mRNA surveillance and ribosome rescue factor)
- SEC23A (SEC23 homolog A, COPII component)
- AKAP9 (A-kinase anchoring protein 9)
- HIVEP2 (HIVEP zinc finger 2)
- GPCPD1 (glycerophosphocholine phosphodiesterase 1)
- TMEM165 (transmembrane protein 165)
- SUCO (SUN domain containing ossification factor)
- APLP2 (amyloid beta precursor like protein 2)
- SMAD3 (SMAD family member 3)
- BIRC6 (baculoviral IAP repeat containing 6)
- AFDN (afadin, adherens junction formation factor)
- CTNND1 (catenin delta 1)
- ZFAND6 (zinc finger AN1-type containing 6)
- ITGA2 (integrin subunit alpha 2)
- WDR26 (WD repeat domain 26)
- ARHGEF12 (Rho guanine nucleotide exchange factor 12)
- TM9SF3 (transmembrane 9 superfamily member 3)
- FAF2 (Fas associated factor family member 2)
- WDR45B (WD repeat domain 45B)
- HS2ST1 (heparan sulfate 2-O-sulfotransferase 1)
- MNAT1 (MNAT1 component of CDK activating kinase)
- ELF2 (E74 like ETS transcription factor 2)
- GOLPH3 (golgi phosphoprotein 3)
- FBXL5 (F-box and leucine rich repeat protein 5)
- MARCHF6 (membrane associated ring-CH-type finger 6)
- NPC1 (NPC intracellular cholesterol transporter 1)
- PICALM (phosphatidylinositol binding clathrin assembly protein)
- MCTP2 (multiple C2 and transmembrane domain containing 2)
- MAP3K9 (mitogen-activated protein kinase kinase kinase 9)
- RB1CC1 (RB1 inducible coiled-coil 1)
- PLOD2 (procollagen-lysine,2-oxoglutarate 5-dioxygenase 2)
- PTPN12 (protein tyrosine phosphatase non-receptor type 12)
- B4GALT5 (beta-1,4-galactosyltransferase 5)
- ITGB1 (integrin subunit beta 1)
- HUWE1 (HECT, UBA and WWE domain containing E3 ubiquitin protein ligase 1)
- FOXO3 (forkhead box O3)
- ESCO1 (establishment of sister chromatid cohesion N-acetyltransferase 1)
- ZFC3H1 (zinc finger C3H1-type containing)
- YME1L1 (YME1 like 1 ATPase)
- WAC (WW domain containing adaptor with coiled-coil)
- ARHGAP5 (Rho GTPase activating protein 5)
- SRP54 (signal recognition particle 54)
- CEP192 (centrosomal protein 192)
- STRN3 (striatin 3)
- GIGYF2 (GRB10 interacting GYF protein 2)
- CDC73 (cell division cycle 73)
- TMEM156 (transmembrane protein 156)
- NAP1L1 (nucleosome assembly protein 1 like 1)
- NBAS (NBAS subunit of NRZ tethering complex)
- CPEB4 (cytoplasmic polyadenylation element binding protein 4)
- PTBP3 (polypyrimidine tract binding protein 3)
- ZNRF1 (zinc and ring finger 1)
- WASL (WASP like actin nucleation promoting factor)
- LSM14A (LSM14A mRNA processing body assembly factor)
- UBA6 (ubiquitin like modifier activating enzyme 6)
- COG5 (component of oligomeric golgi complex 5)
- CARD16 (caspase recruitment domain family member 16)
- ITCH (itchy E3 ubiquitin protein ligase)
- DHRS3 (dehydrogenase/reductase 3)
- SUPT5H (SPT5 homolog, DSIF elongation factor subunit)
- STAT3 (signal transducer and activator of transcription 3)
- DENND5B (DENN domain containing 5B)
- CAND1 (cullin associated and neddylation dissociated 1)
- HOMER2 (homer scaffold protein 2)
- NUP58 (nucleoporin 58)
- SCAF11 (SR-related CTD associated factor 11)
- SS18 (SS18 subunit of BAF chromatin remodeling complex)
- HNRNPA1 (heterogeneous nuclear ribonucleoprotein A1)
- SFXN1 (sideroflexin 1)
- GANAB (glucosidase II alpha subunit)
- VAPA (VAMP associated protein A)
- COPA (coat protein complex I subunit alpha)
- YTHDC1 (YTH N6-methyladenosine RNA binding protein C1)
- SH3GLB1 (SH3 domain containing GRB2 like, endophilin B1)
- PUM2 (pumilio RNA binding family member 2)
- ADD3 (adducin 3)
- RNF24 (ring finger protein 24)
- RUNX2 (RUNX family transcription factor 2)
- AKAP12 (A-kinase anchoring protein 12)
- TRPC4AP (transient receptor potential cation channel subfamily C member 4 associated protein)

Decreased expression (100):
- NRG1 (neuregulin 1)
- FN1 (fibronectin 1)
- GAPDH (glyceraldehyde-3-phosphate dehydrogenase)
- HSPA5 (heat shock protein family A (Hsp70) member 5)
- HMGA2 (high mobility group AT-hook 2)
- ASPH (aspartate beta-hydroxylase)
- HSP90AA1 (heat shock protein 90 alpha family class A member 1)
- SYT1 (synaptotagmin 1)
- LMNA (lamin A/C)
- ZSWIM6 (zinc finger SWIM-type containing 6)
- GLIS3 (GLIS family zinc finger 3)
- TMSB10 (thymosin beta 10)
- PTGS2 (prostaglandin-endoperoxide synthase 2)
- TRIO (trio Rho guanine nucleotide exchange factor)
- INTS6 (integrator complex subunit 6)
- CXCL8 (C-X-C motif chemokine ligand 8)
- VCL (vinculin)
- FOS (Fos proto-oncogene, AP-1 transcription factor subunit)
- CD55 (CD55 molecule (Cromer blood group))
- RAI14 (retinoic acid induced 14)
- AEBP2 (AE binding protein 2)
- ABL2 (ABL proto-oncogene 2, non-receptor tyrosine kinase)
- GNAS (GNAS complex locus)
- FOSB (FosB proto-oncogene, AP-1 transcription factor subunit)
- ZC3HAV1 (zinc finger CCCH-type containing, antiviral 1)
- PLCB1 (phospholipase C beta 1)
- KCNMA1 (potassium calcium-activated channel subfamily M alpha 1)
- HSP90B1 (heat shock protein 90 beta family member 1)
- RPS6 (ribosomal protein S6)
- KCNQ5 (potassium voltage-gated channel subfamily Q member 5)
- HILPDA (hypoxia inducible lipid droplet associated)
- IFI27 (interferon alpha inducible protein 27)
- IER3 (immediate early response 3)
- SQSTM1 (sequestosome 1)
- EMP1 (epithelial membrane protein 1)
- DNAH5 (dynein axonemal heavy chain 5)
- S100A10 (S100 calcium binding protein A10)
- PKM (pyruvate kinase M1/2)
- ACTG1 (actin gamma 1)
- IMMP2L (inner mitochondrial membrane peptidase subunit 2)
- POTEF (POTE ankyrin domain family member F)
- LOC102724023 (glutamine amidotransferase class 1 domain containing 3B)
- ERRFI1 (ERBB receptor feedback inhibitor 1)
- PLIN2 (perilipin 2)
- ATP1B1 (ATPase Na+/K+ transporting subunit beta 1)
- MBNL1 (muscleblind like splicing regulator 1)
- EZR (ezrin)
- RNF213 (ring finger protein 213)
- LRMDA (leucine rich melanocyte differentiation associated)
- MYOF (myoferlin)
- ZFP36L1 (ZFP36 like 1 zinc finger CCCH-type)
- FTL (ferritin light chain)
- ARF1 (ARF GTPase 1)
- LRRC23 (leucine rich repeat containing 23)
- MAP1B (microtubule associated protein 1B)
- RPLP1 (ribosomal protein lateral stalk subunit P1)
- DSTN (destrin, actin depolymerizing factor)
- PDE4D (phosphodiesterase 4D)
- DDX60 (DExD/H-box helicase 60)
- ENO1 (enolase 1)
- SLC35F3 (solute carrier family 35 member F3)
- UGDH (UDP-glucose 6-dehydrogenase)
- SOX5 (SRY-box transcription factor 5)
- MAML2 (mastermind like transcriptional coactivator 2)
- S100A6 (S100 calcium binding protein A6)
- P4HB (prolyl 4-hydroxylase subunit beta)
- CRIM1 (cysteine rich transmembrane BMP regulator 1)
- ATF3 (activating transcription factor 3)
- KDM5B (lysine demethylase 5B)
- RPS20 (ribosomal protein S20)
- CAPZA2 (capping actin protein of muscle Z-line subunit alpha 2)
- MARCKS (myristoylated alanine rich protein kinase C substrate)
- HLA-B (major histocompatibility complex, class I, B)
- EGR1 (early growth response 1)
- RPL35A (ribosomal protein L35a)
- ZBTB20 (zinc finger and BTB domain containing 20)
- PABPC1 (poly(A) binding protein cytoplasmic 1)
- RPS24 (ribosomal protein S24)
- GRB10 (growth factor receptor bound protein 10)
- SOX4 (SRY-box transcription factor 4)
- SPDYA (speedy/RINGO cell cycle regulator family member A)
- NCOA7 (nuclear receptor coactivator 7)
- DDX5 (DEAD-box helicase 5)
- SRRM2 (serine/arginine repetitive matrix 2)
- AGAP1 (ArfGAP with GTPase domain, ankyrin repeat and PH domain 1)
- TPT1 (tumor protein, translationally-controlled 1)
- RPL37A (ribosomal protein L37a)
- CALM1 (calmodulin 1)
- NUCKS1 (nuclear casein kinase and cyclin dependent kinase substrate 1)
- LIMCH1 (LIM and calponin homology domains 1)
- ATP2B1 (ATPase plasma membrane Ca2+ transporting 1)
- TPR (translocated promoter region, nuclear basket protein)
- DST (dystonin)
- RABGAP1L (RAB GTPase activating protein 1 like)
- RAB7A (RAB7A, member RAS oncogene family)
- MCL1 (MCL1 apoptosis regulator, BCL2 family member)
- YWHAE (tyrosine 3-monooxygenase/tryptophan 5-monooxygenase activation protein epsilon)
- H1-0 (H1.0 linker histone)
- BICD1 (BICD cargo adaptor 1)
- SP100 (SP100 nuclear body protein)

Gene set: Aprepitant_SW 900
Aprepitant perturbation in SW 900 cell line (Tahoe Therapeutics)
